Gene set: Raloxifene-650 mg/kg in Corn Oil-Rat-Liver-3d
Species: Rattus norvegicus
Database: Enrichr library DrugMatrix
Set type: genes differentially expressed in rat or human cells and tissues after a compound
Resource: https://ntp.niehs.nih.gov/drugmatrix/

Up-regulated or higher (351):
Aacs, Abhd2, Acaa1b, Acaa2, Acadl, Acads, Acox1, Acsl4, Acsm2, Acss2, Acta2, Acy1, Adh1c, Adtrp, Afg3l2, Agt, Aif1, Akap17a, Akr1c14, Alad, Alcam, Amacr, Amfr, Ammecr1l, Anapc11,
Ang, Ankrd13c, Apcs, Apoa1, Apoa5, Apoe, Arhgef3, Asgr1, Asgr2, Aspg, Atf3, Atp5f1a, Atp5f1c, Atp5mc2, Atp5mf, Atp5pb, Atp5po, Atp6v0b, Atp6v1c1, Avpr1a, Azgp1, Bag3, Bola1, Bri3, Btf3,
Btg2, C17h6orf62-ps1, C18h18orf32, C1qb, C1qc, C3, C4bpb, Calm2, Carhsp1, Cavin3, Ccdc126, Cd36, Cd74, Cebpa, CES5, Cfap20, Cfi, Churc1, Ciao2a, Cidea, Clta, Cmbl, Cope, Cops4, Cox5a,
Cox7b, Cp, Cpa1, Cpb2, Crat, Cth, Ctsf, Ctsh, Ctsl, Cyp2c6, Cyp2e1, Cyp4f6, Cyp7a1, Ddhd1, Decr1, Dgat2, Dnpep, Ebp, Ebpl, Eci3, Eef1b2, Ehhadh, Eif3g, Eif3h, Emc3,
Enpep, Ephx2, Etfb, F10, Fabp1, Fads1, Fads2, Fah, Fahd2a, Fasn, Fbp1, Fbxw5, Fcgrt, Fetub, Fgb, Fibp, Fmo3, Fmo5, Ftcd, Fth1, Fuca1, Gck, Gckr, Gdf15, Gjb1,
Glul, Gne, Gnmt, Grpel1, Gspt1, Gsta2, Gsta3, Haao, Hacd2, Hacl1, Hadh, Hadhb, Herpud1, Hexa, Hmga2, Hmgb1, Hmgcr, Hnrnpm, Hpn, Hsd17b2, Hsd17b6, Hspa8, Hspe1, Iah1, Ibsp,
Id2, Idi1, Ier2, Ifngr1, Ifrd1, Igfbp2, Il33, Itih3, Itih4, Itpa, Kgd4, Klf9, Laptm4b, Lcat, Lhpp, Lipc, Lmbrd1, LOC120101643, Ltap1, Lypla2, Macrod1, Macroh2a1, Mat1a, Mfsd2a, Mgmt,
Mpnd, Mrpl30, Mrpl41, Mrps12, Mrps23, Mrps24, Mrps35, Msmo1, Mtarc1, Mtarc2, Mtx2, Mvd, Mvk, Napa, Naxd, Ndufa3, Ndufa5, Ndufaf8, Ndufb7, Ndufb8, Ndufv2, Nedd8, Nit1, Nme2, Nop53,
Npc2, Nr0b2, Nsa2, Nsdhl, Ntmt1, Nudt4, Nupr1, Ola1, Orm1, Os9, Osgin1, Pacc1, Pbld1, Pcbp1, Pccb, Pdcd2, Pdcd6ip, Pfdn1, Pfdn5, Pgcka1, Pgrmc2, Phb2, Pkdcc, Pklr, Plaat3,
Plekhb1, Plin3, Pmpca, Pmvk, Polg2, Ppa1, Prlr, Prodh2, Psma5, Psma6, Psmb10, Psmb3, Psmb4, Psmb7, Psmb9, Psmc1, Psmc2, Psme1, Psme2, Psmg1, Ptgis, Pts, Pttg1ip, Pxmp2, Rab11a,
Rab17, Rack1, Ran, Rbbp7, Rbis, Rbm8a, Rbp1, Rdh11, Reep6, Retsat, RGD1561181, RGD1564906, RGD1565157, Rnase4, Rnaset2, Rnf128, Rnf130, Rpl10, Rpl10a, Rpl12, Rpl23, Rpl29, Rpl32, Rpl35a, Rpl39,
Rps10, Rps11, Rps15, Rps17, Rps19, Rps3a, Rps5, Rps6, Rps7-ps20, Rps8, Rpsa, RT1-Da, Sar1b, Sc5d, Sdc2, Sdf4, Selenoh, Selenow, Serpina10, Serpina11, Serpina7, Serping1, Shmt2, Slc22a1, Slc22a7,
Slc25a25, Slc25a30, Slc38a3, Slc6a13, Smpd1, Snrnp25, Snrpel1, Sod1, Son, Spp2, Srd5a1, Srrm2, Stap2, Stard10, Sub1, Sult2a1, Swi5, Sypl1, Tacr1, Tars1, Tbca, Tgoln2, Timm10, Timm8a1, Tmem11,
Tmem14c, Tmem256, Tpsb2, Tpt1, Tsku, Txn1, Tyrobp, Ube2l6, UGT1A6, Upb1, Uqcrh, Urah, Urod, Use1, Usp3, Vdac3, Vkorc1, Vrk3, Washc3, Wbp1l, Wbp2, Xylb, Yars1, Ybx1, Ywhah,
Zfand6

Down-regulated or lower (249):
Gpm6a, Vtn, Scp2, Cops9, Proc, Sparc, Pgam1, Kcna2, Pfkfb1, Sult1e1, Cyp2c22, Shfl, Cela1, Cdh1, Ttc13, Cd302, Sdf2l1, Nfe2l2, Banf1, Bckdhb, Otc, Tubb4b, Sec22b, RGD1565889, Sec11a,
HSD3B, Dmgdh, Serf2, Rdh16, Ugt2b15, G6pc1, Gda, Serpina3m, Glod5, Slc37a4, Sec11c, Akr7a3, Rfx7, Gc, Selenbp1, Mrpl16, Cmpk1, A2m, Adora3, Ldhd, Msrb1, Cyp2c11, Mcee, Crem, Ssr2,
Ldha, Smpdl3a, Tm4sf4, Cd14, Pabir1, Cdh17, Arhgef7, Dio1, Comt, Creg1, Khk, Cib2, Hspa5, Gls2, Hp, Tmed9, Nipsnap3a, C4bpa, Gbe1, Mrps5, Prkd3, Pecr, Uso1, Rexo2, Nt5e,
Nrep, Stac3, Chtopl1, Tmem176a, Ppp1r3c, Trim28, Isca2, Golga7, Srsf11, Cyp3a18, Akap4, Rb1, Gamt, Serpina3n, Smim14, Acox2, Ldhal1, Gucy1b2, Acsl1, SULT1C1, Selenof, Map2k5, Atp5mc1, Larp4b, Tsc22d1,
Tmed7, Csad, Pgrmc1, Pigr, Nnt, Mdh2, Spcs3, Dpys, Sult1a1, Apoa2, Cyp2a2, Csrp1, Ctsc, Mrpl15, Apoc1, Abi1, Ghdc, Serp1, Mal2, Acp2, Psmd2, Sumo3, Maob, Pon1, Hsd17b12,
Snw1, Mgst1, Adi1, Hrg, Akr1d1, G0s2, Oxa1l, Nipsnap1, Ndufb11, Tfrc, Adra2b, Fbxo9, Crym, Tat, Gclc, Cyp1a2, Pdia4, Bkgd, Cyb5a, Gnpnat1, Selenop, Gdi2, Ephx1, Slc22a18, Ahcy,
Serpind1, Plg, Stt3b, Cycs, Clu, Htra1, Coa5, Helz2, Cyp51, Cpped1, Fabp7, Alb, Gstm1, Ddc, Acp3, Rrp7a, Creld2, Lrp1, Vps51, Adss2, Zfp36l1, Pcca, Igfbp3, Kat2b, Ca3,
Rraga, P4hb, Arf5, Eef2, Slc39a8, Tmem205, Sod2, Pck1, C13h1orf115, Anp32a, Isyna1, Stmp1, Insig2, Ppp2r5e, Prph, Olr59, Baat, Ccl6, Timm23, Ssr3, Rpl6, Kynu, Hao2, Uqcrc2, Canx,
Cdc50a, Tram1, Pgk1, Sephs2, Tln2, Stag1, Cbs, Dhtkd1, Serpina3c, Tmt1a, Cyp3a23-3a1, Ppif, Icam1, Hnrnpk, Mpc1, Immt, Atp5mc3, Mst1, Slc19a2, Acad8, Yipf1, LOC302085, Ddx6, Sdhb, Sec23b,
Gsap, Cisd1, Lman1, Inmt, Pnp, Rarres2, Pah, C9, Gldc, LOC685548, Slc2a2, Eif5, Pgap6, Psma1, Gnb1, Echs1, Enpp2, Ube2b, Perp, Fmo1, Ubqln1, Tmed2, Bzw1, Ccdc47
